Genes Down-Regulated In Expression In Striatum Of R6/2 HD Mice GSE62210
Mus musculus, Enrichr library HDSigDB Mouse 2021

Study: GSE62210
Set type: gene signatures collected for Huntington's disease research
Resource: https://www.hdinhd.org/

Genes (175):
Phex, Egr1, Gsg1l, Fcho1, Itga5, Pradc1, Rgs14, Gabrd, Slc8a2, Pde10a, Slc39a2, Klk6, Chrna4, Tbc1d8, Camk1g, Kcnk9, Penk, Dhrs3, Idi1-ps1, Npas2, Myo3b, Kcnip2, Psd, Cnr1, Vat1l,
Tmod1, Trpc6, Gpr6, Gfra2, Gpr139, Efhd2, Gpx6, Lrrc10b, Npy, Rasgrf2, Egr3, Zdhhc22, Ppp1r16b, Ryr1, Lypd6b, Tmem121b, Peg10, Shank3, Rgs11, Hmgcs1, Coch, Th, Lmo2, Ppp1r1b, Cntnap3,
Ddn, Dusp1, Arg2, Grm4, Plxdc1, Slc5a7, Hbegf, Camkk1, Plk5, Rasl11b, Tacr1, Rgs4, Clstn2, Syt2, Oprd1, Kcnj4, Cacng4, Camk4, Rin1, Stc1, Sema7a, Trdn, Cpne7, Chat, Ppp1r1a,
Rgs9, Igsf21, Hrh3, Htr4, Itpka, Igfbp4, Pdp1, Rasgrp2, Arhgap10, Pitpnm2, Inpp5j, Camk2n1, Ap1s1, Pmepa1, Mas1, Chrm4, Efna3, Slc9a5, Arpp19, Arhgap33, Drd1, Pitpnm3, Insig1, Elapor1, Igfbp5,
Trpc3, Ccm2, Kcnk2, Rhobtb2, Npas4, Adra2c, Chrm3, Oprk1, Dhcr24, Adcy5, Septin5, Nrep, Abi3bp, Acvr1c, Gpr83, Hras, Dusp14, Zmat4, Itga9, Them6, Nos1, Adora2a, Lynx1, Rbp4, Grm1,
Crym, Cyp2r1, Ctxn1, Ddit4l, Gpr26, Myl4, Homer1, Crip2, Itpr1, Ramp3, Kcnh3, Ppp4r4, Tspan2, Dio2, Htr1d, Fbxl16, Nptx2, Il33, Inhba, Gp1bb, Sec14l1, Diras2, Cckbr, Prima1, Camkk2,
Adra2b, Rnf112, Kcnh4, Jcad, Iqgap2, Cpne4, Lrrk2, Cpne9, Rasd2, Egr2, Msmo1, Gpr52, Ecel1, Syndig1l, Inf2, Krt9, Dlgap3, Dpy19l3, Ano3, Rasl10a, Cd4, Hs3st2, Pdyn, Scn4b, Neto2
